MCF7 PATUPILONE 10NM 24H
Homo sapiens, Enrichr library Sciplex Drug Perturbation Signatures 2025

Set type: genes differentially expressed after treatment with a drug or compound
Resource: https://jaspar.elixir.no/

Up-regulated or higher (498):
ABAT, ABCC3, ABHD11, ABL1, ABTB2, ACBD3, ACBD6, ACOX1, ACTG1, ACTN1, ACTN4, ACTR2, ADAM10, AFF4, AGAP1, AKAP13, ALCAM, ALDH3A2, AMBRA1, ANKRD11, ANKRD28, AP3D1, APP, ARF1, ARFIP1,
ARHGAP11B, ARHGAP12, ARHGAP5, ARID4A, ARID4B, ARIH1, ARPC2, ARPP19, ASH1L, ATF7IP, ATG7, ATP2A3, ATP2B4, ATP5F1E, ATP6V1G1, ATXN1, ATXN2, AURKA, B4GALT1, BASP1, BAZ1A, BAZ1B, BCAS1, BCL2L1, BIRC5,
BMP7, BMPR2, BST2, CA12, CACNG4, CALM1, CAMK2D, CAP1, CARMIL1, CASK, CATSPERB, CBFA2T3, CCDC85C, CCDC88C, CCNB1, CCND1, CCT3, CCT4, CD24, CDC25B, CDC42SE1, CDYL, CDYL2, CEACAM6, CELSR1,
CENPE, CHD8, CHST15, CKAP5, CLASP2, CLCN3, CLTC, CLU, CNNM2, COASY, COG5, COMMD1, COMMD10, CPA6, CRABP2, CRK, CRKL, CSGALNACT1, CTBP2, CTNNA1, CTSD, CUX1, CYRIB, DCAF5, DCAF7,
DCTN4, DDX18, DDX5, DDX56, DICER1, DIP2B, DLG1, DLGAP5, DNAH14, DNAJA1, DNAJC2, DOCK5, DTNA, DYNC1H1, ECHS1, EEF1A2, EFNA5, EHBP1, EIF2AK2, EIF4G2, EIPR1, ELF2, EML4, ENOX2, ENSA,
EPHA4, ERC2, ETFA, EXT1, EZR, FAF2, FAM120A, FAM177A1, FARP2, FAT1, FBXO11, FBXO34, FEZ2, FGF13, FLNA, FNDC3B, FOXA1, FOXJ3, FOXK1, FRK, FRYL, FSTL4, FTH1, FUT8, FXYD3,
FZR1, GALNT10, GALNT6, GAPDH, GATAD2A, GDF15, GDI2, GNA13, GNAS, GNB1, GNPDA1, GOLGA4, GPATCH2, GPBP1, GPHN, GPRC5A, GRB2, GSE1, GTPBP4, GTSE1, H2AC6, H2AX, H2AZ2, H2BC5, H3-3B,
H3C4, HDLBP, HELZ2, HERC1, HIBADH, HIPK2, HM13, HNRNPL, HSF1, HSP90AA1, HSP90AB1, HSP90B1, IER3, IFI27, INF2, INPP4B, INTS6, IPO7, IQGAP1, ISG15, ITGB5, ITPK1, JMJD1C, JUP, KATNIP,
KDM4B, KDM5B, KDM6A, KIAA0232, KIAA1217, KIF5B, KMT2A, KMT2E, KPNA1, KPNA2, KPNA4, KRT18, KRT19, KRT80, KTN1, KYNU, LARP1, LARP4B, LCOR, LCORL, LGALS3, LMX1B, LOC112694756, LSG1, LSR,
LYPD6B, MACC1, MACROD1, MAML3, MAP4, MAP7, MAPKAP1, MARK3, MAST4, MAX, MB21D2, MBD5, MCC, MCPH1, MDGA2, MDM2, MED13, MED13L, MEF2A, METTL16, METTL8, MGLL, MINK1, MKI67, MLPH,
MNAT1, MPRIP, MREG, MRTFA, MSI2, MTCL2, MTFR1, MTMR3, MTSS1, MYCBP2, MYO1B, MYO1D, MYO1E, MYO9A, NAA25, NAV1, NCOA3, NCOR1, NEDD9, NFAT5, NFE2L1, NFE2L2, NHERF1, NIPBL, NONO,
NQO1, NR2F2, NR6A1, NRP1, NUCKS1, NUFIP2, NUMB, NUP210L, OLA1, ORAI2, P4HB, PA2G4, PABPC1, PACS1, PACSIN2, PAFAH1B1, PALLD, PARP14, PCDHB16, PCNX1, PCNX2, PFN1, PGCKA1, PI4KB, PICALM,
PIEZO1, PKM, PKN2, PLCB1, PLCB4, PLK1, POLR2A, POTEF, POU2F1, PPDPF, PPFIA1, PPIF, PPL, PPM1L, PPP1R12B, PPP1R13B, PPP2R5E, PPP3CA, PRC1, PRDX2, PRELID1, PRKAR2A, PRKCA, PROC, PRR11,
PRSS23, PSD3, PSMA3, PSME4, PSPC1, PTBP3, PTEN, PTGES2, PTP4A1, PTPN12, PTPN14, PTPRG, PURB, PUS7, QKI, RAB10, RAB11FIP1, RAB14, RAB2A, RAB3GAP1, RAB7A, RAB8A, RABGAP1, RALGPS2, RAN,
RAP1GDS1, RBBP6, RCOR1, RDX, REV3L, RHOA, RHOBTB3, RIGI, RNASE1, RNASE12, RNF130, RNF149, RNF213, RNF216, ROCK2, RPL19, RPL23, RPL28, RPL35, RPLP0, RPN2, RPP38, RPS11, RPS14, RPS28,
RRBP1, RUNX1, S100A11, SAMD12, SAMD4A, SAPCD2, SBNO2, SCCPDH, SEC24D, SEC61A1, SEMA3B, SEPTIN9, SERPINA2, SETD7, SFMBT2, SGO2, SHANK2, SLC7A5, SLC9A7, SLC9A8, SLCO3A1, SLMAP, SMAD3, SMURF1, SMURF2,
SND1, SORT1, SOS1, SOX4, SPAG9, SPATS2L, SPTAN1, SPTBN1, SQSTM1, SREK1, SSR4, ST3GAL1, STARD10, STAU1, STC2, STRN3, SUCO, SUSD6, SYNPO2, SYTL2, TAF3, TAF4, TANC1, TANC2, TAOK1,
TASOR2, TEAD1, TEX14, TGFB2, TJP1, TMOD3, TMSB10, TMTC2, TNFRSF10B, TNPO3, TOGARAM1, TOP1, TOP2A, TPD52, TPX2, TRAF3, TRAPPC9, TRIO, TRIP12, TRIP4, TSC22D2, TTC3, TUBA1A, TUBA1B, TUBA1C,
TUBB, TUBB4B, UBA52, UBE2D2, UBE2E2, UBE2G1, UBE2H, UBE2R2, UBL4A, ULK1, USP3, USP32, USP8, USP9X, VAV2, VCL, VCP, VKORC1L1, VPS13B, VPS53, VPS72, WAPL, WARS1, WASF2, WASL,
WDFY3, WDR20, WDR37, WWP1, XPC, XPR1, XRN1, YWHAG, YWHAQ, ZDHHC20, ZFAND3, ZFP36L1, ZFP36L2, ZFR, ZKSCAN1, ZMIZ1, ZNF217, ZNF292, ZNF512B, ZNF609, ZNFX1, ZSWIM6, ZZZ3

Down-regulated or lower (498):
ABCA12, ABHD2, ABR, ADAMTS19, ADCY1, ADGRG6, ADGRV1, ADIPOR2, AFG2A, AGO3, AGR2, AHNAK, ANAPC5, ANKLE2, ANKRD13C, ANKS1B, ANO10, AP2S1, APBB2, APPBP2, AREG, ARID2, ARID5B, ARL3, ARMC9,
ARSD, ARSG, ASF1B, ATAD2, ATP1A4, ATP2C2, ATP5MC2, ATRAID, ATRNL1, ATXN10, AUP1, AXIN1, BCAP29, BCAP31, BCAS3, BCR, BIRC6, BLM, BLTP3A, BPTF, BRAT1, BRCA1, BRCA2, BRIP1, BRK1,
BSG, CACNA1D, CALR, CAMKMT, CANX, CBR4, CBX5, CCDC125, CCDC170, CD59, CD81, CDC42SE2, CDK4, CDK5RAP2, CELSR2, CEMIP2, CENPK, CENPP, CERS4, CERS6, CFAP44, CFDP1, CHD6, CHRNA5, CLIC4,
CLSPN, CNKSR3, COG8, COL4A5, COL5A1, COPA, COX5B, COX6C, COX8A, CPLANE1, CRADD, CRYBG1, CSTPP1, CYP20A1, DCAF6, DCDC2, DDAH1, DDX6, DENND1A, DHCR7, DHRS7B, DHTKD1, DIP2C, DLG5, DNAAF9,
DNMBP, DNMT3A, DOCK1, DSG2, DSPP, DST, DYM, ECE1, EEA1, EEF2K, EIF3A, EIF3B, EIF4B, EIF4G3, ELAPOR1, ELOF1, ELOVL2, ELP2, EMCN, EMP2, ENPP1, EPC1, EPCAM, EPHA6, EPHA7,
EPS15, ERBB3, ERBB4, ESR1, ESYT1, EVL, EXOC4, EXOC6B, EXOC7, FANCA, FANCC, FANCD2, FANCI, FANCL, FBP1, FBXL17, FCHSD2, FDPS, FERMT2, FLNB, FOXN3, FOXP1, FREM2, G6PC3, GANAB,
GATA3, GFRA1, GGA2, GIGYF2, GMPS, GNAQ, GNGT1, GOLM2, GON4L, GPR107, GPR39, GREB1, GRN, GTF2IRD2B, GTF3C2, HACD3, HAT1, HEATR5B, HEATR6, HIVEP3, HLCS, HMCN1, HNRNPD, HNRNPM, HSDL2,
HSPA9, HSPB1, HUWE1, IBTK, ICA1, IDH2, IGF1R, IGSF3, IMMP2L, INSIG1, INSR, INTS2, JAK1, JAK2, KAT6B, KATNBL1, KCTD3, KDM2A, KDM2B, KIAA1958, KIF13A, KIF1B, KLHDC10, KLHL36, KMT5B,
KNTC1, KSR2, L2HGDH, LARS2, LETMD1, LIN7A, LITAF, LMBR1, LMNA, LONP2, LRIF1, LRIG1, LRP10, LRP1B, LRPAP1, LRSAM1, LTN1, LY6E, MACROD2, MALRD1, MAP3K2, MAP3K3, MARCHF6, MARF1, MASTL,
MAVS, MBTPS1, MCM4, MCM6, MCU, MECOM, MGMT, MICU2, MIS18BP1, MMS19, MMS22L, MPHOSPH9, MPP7, MRPL13, MRPS18B, MSH2, MYADM, MYBL1, MYO5C, NAALADL2, NAPB, NBEA, NCAM2, NCAPG2, NCOA1,
NCOA5, NEBL, NECAB1, NF1, NHSL1, NIPAL2, NKTR, NOP58, NPAS3, NPHP3, NPLOC4, NPNT, NRCAM, NRIP1, NT5C3A, NTN1, NUDT19, NUMA1, NUP107, NUP160, NUP98, OPA3, ORC5, OSBPL9, P2RX4,
PARD3, PARD3B, PARD6B, PARP1, PAWR, PCCA, PCDH9, PCSK6, PDK3, PDPR, PDXK, PEDS1, PEMT, PGR, PHC3, PHF14, PHIP, PHTF1, PHTF2, PIGT, PIGU, PITPNC1, PLD3, PLEKHA7, PLXDC2,
PMEPA1, POGZ, POLA2, POLDIP3, POLE2, POLK, POM121C, PPIB, PPM1G, PPP1CA, PRDM4, PRKAG2, PRKCE, PRKD2, PRKDC, PRLR, PRPF3, PRRC2B, PSEN1, PTPRF, PUM2, R3HDM2, RAB22A, RACK1, RAD51B,
RAD51C, RAD9A, RANBP10, RAPGEF1, RBBP4, RBL1, RBM26, RBM33, RBM4, RCL1, RERE, RERG, RFC2, RFC3, RFWD3, RMND1, RNF168, RNF24, RNF38, RPL11, RPL12, RPL13A, RPL15, RPL29, RPL30,
RPL35A, RPL36A, RPL37, RPL7L1, RPN1, RPRD2, RPS10, RPS12, RPS17, RPS18, RPS2, RPS21, RPS29, RPS3, RPS6KA5, RPS7, RPS8, RPS9, RTN3, SACK1B, SCAF11, SCAMP3, SCAPER, SCD, SCUBE2,
SDK1, SEMA3C, SEPHS1, SETDB1, SF3B3, SFXN2, SGMS1, SHISA9, SHROOM2, SIN3A, SIPA1L1, SIPA1L3, SKA2, SLC12A2, SLC24A3, SLC25A25, SLC30A5, SLC35D2, SLC38A1, SLC38A10, SLC38A2, SLC39A6, SLC6A14, SLC7A2, SMARCC1,
SMARCC2, SMIM14, SMYD3, SON, SPATA17, SPINT2, SPOPL, SREBF2, SRGAP1, SRPK1, SRRM2, SRSF7, SSH2, SSR1, ST6GALNAC2, ST7L, ST8SIA6, SUMF2, SUPT3H, SYCP2, SYNE2, SYTL4, TAB2, TACC1, TBC1D5,
TBC1D9, TBL1X, TEX2, TFDP2, TFF3, THADA, THEM6, THOC1, THRAP3, THSD4, TIAM1, TJP2, TM7SF2, TMBIM6, TMCC1, TMED10, TMED8, TMEM150C, TMEM178B, TMPRSS4, TNPO1, TNPO2, TNRC18, TOM1L1, TOP2B,
TOPBP1, TPM4, TPR, TRIM33, TRIM37, TRIQK, TSC1, TTC17, TTC28, TTLL10, TUBD1, TUBGCP2, TULP3, UBAP2, UBE3C, UBE4B, UGDH, ULK2, UNK, USP6NL, VDAC2, VMP1, VWA8, WAC, WDHD1,
WDR6, WDR70, WDR73, WDR83OS, WDTC1, WEE1, WWOX, XBP1, XRCC2, YLPM1, ZC3H13, ZDHHC12, ZER1, ZFHX3, ZFP64, ZMYND8, ZNF3, ZNF367, ZNF43, ZNF83, ZNRF1, ZSCAN5A, ZSWIM5
